Organism: Homo sapiens
Source: Enrichr library LINCS L1000 Chem Pert
Set type: genes differentially expressed after treatment with a drug or compound
Resource: https://clue.io/

Up-regulated or higher (124):
AAK1, AASS, ABCF2, ABHD6, ABI2, ACSF2, ADA, ADAP1, ADCY2, ADD3, ADH5, ADM, AK2, AKR1C2, ALG12, AMIGO2, AP1S1, APEH, ARFGEF1, ARHGAP35, ASB4, ASIC2, ASMT, ASRGL1, ATF2,
ATG9A, ATP2B1, ATP6V0E1, ATXN2L, AURKA, BEGAIN, BICD1, BIRC2, C10orf95, C2CD5, C5, CA4, CAPN6, CASP10, CAV1, CBLL1, CCDC106, CCDC144A, CCL25, CCND1, CCR9, CDC40, CDC42EP1, CDH17, CDH3,
CDHR1, CEBPD, CEP76, CETN1, CGREF1, CHD3, CHRNG, CLN8, COMMD4, CPD, CREB3L1, CRTC3, CRY2, DAPK1, DBI, DCAF6, DDX4, DHX9, DICER1, DNMT3L, DNTTIP2, DPT, DRD2, DSP, DTWD1,
DUSP22, DYNC2LI1, EDNRA, EFCAB11, EIF1AX, EIF4B, ELK4, EPAS1, ERLIN1, ETV2, FBXL6, FBXO11, FERMT2, FOXRED2, GCLC, GHR, GRN, GYS1, HDAC6, ICA1, INTS3, ISYNA1, JUN, L1CAM, LONP2,
MARK1, MARS1, MMP11, MSX1, NFATC3, NVL, PAX4, PLCE1, PLS1, PNP, RAD50, RELB, RSU1, S100A13, SNCA, SNHG20, SYDE1, TMCC1, TP53, TXNRD2, UGT8, WASHC3, XRCC4, ZNF148

Down-regulated or lower (61):
- ABCG1 (ATP binding cassette subfamily G member 1)
- ACRV1 (acrosomal vesicle protein 1)
- ACTR5 (actin related protein 5)
- ADAM5 (ADAM metallopeptidase domain 5 (pseudogene))
- AGGF1 (angiogenic factor with G-patch and FHA domains 1)
- AGK (acylglycerol kinase)
- ALOX12 (arachidonate 12-lipoxygenase, 12S type)
- AMH (anti-Mullerian hormone)
- ANXA5 (annexin A5)
- APBA2 (amyloid beta precursor protein binding family A member 2)
- ARL1 (ARF like GTPase 1)
- ATP5MJ (ATP synthase membrane subunit j)
- ATP7A (ATPase copper transporting alpha)
- C6orf62 (chromosome 6 open reading frame 62)
- C8orf44 (chromosome 8 putative open reading frame 44)
- CABIN1 (calcineurin binding protein 1)
- CACNG1 (calcium voltage-gated channel auxiliary subunit gamma 1)
- CCND3 (cyclin D3)
- CCPG1 (cell cycle progression 1)
- CDC14A (cell division cycle 14A)
- CEP57 (centrosomal protein 57)
- CETP (cholesteryl ester transfer protein)
- CHI3L1 (chitinase 3 like 1)
- CHRNA3 (cholinergic receptor nicotinic alpha 3 subunit)
- CHRNA4 (cholinergic receptor nicotinic alpha 4 subunit)
- CHST3 (carbohydrate sulfotransferase 3)
- CNOT2 (CCR4-NOT transcription complex subunit 2)
- COX5B (cytochrome c oxidase subunit 5B)
- COX6A1 (cytochrome c oxidase subunit 6A1)
- DLX4 (distal-less homeobox 4)
- DPP6 (dipeptidyl peptidase like 6)
- DTNB (dystrobrevin beta)
- ECEL1 (endothelin converting enzyme like 1)
- EED (embryonic ectoderm development)
- EIF4EBP1 (eukaryotic translation initiation factor 4E binding protein 1)
- FERMT2 (FERM domain containing kindlin 2)
- FGFR2 (fibroblast growth factor receptor 2)
- FOXA2 (forkhead box A2)
- FPGT (fucose-1-phosphate guanylyltransferase)
- GBP1 (guanylate binding protein 1)
- GFI1B (growth factor independent 1B transcriptional repressor)
- GP9 (glycoprotein IX platelet)
- GPX7 (glutathione peroxidase 7)
- GRAMD4 (GRAM domain containing 4)
- GTF2H4 (general transcription factor IIH subunit 4)
- GUCY1A2 (guanylate cyclase 1 soluble subunit alpha 2)
- H2AC4 (H2A clustered histone 4)
- H2AC6 (H2A clustered histone 6)
- HMGCS1 (3-hydroxy-3-methylglutaryl-CoA synthase 1)
- ITGB4 (integrin subunit beta 4)
- LPGAT1 (lysophosphatidylglycerol acyltransferase 1)
- MRPL19 (mitochondrial ribosomal protein L19)
- NENF (neudesin neurotrophic factor)
- PAFAH1B3 (platelet activating factor acetylhydrolase 1b catalytic subunit 3)
- PLSCR2 (phospholipid scramblase 2)
- PPWD1 (peptidylprolyl isomerase domain and WD repeat containing 1)
- PTPRC (protein tyrosine phosphatase receptor type C)
- RPL39L (ribosomal protein L39 like)
- SLF2 (SMC5/6 complex localization factor 2)
- STAT5B (signal transducer and activator of transcription 5B)
- TRAM2 (translocation associated membrane protein 2)

Gene list: CPC006 PC3 24H-valdecoxib-177.6
